Organism: Homo sapiens
Source: Harmonizome dataset Carcinogenome Chemical Perturbation Carcinogenicity Signatures
Set type: small molecule perturbation
Association: gene-small molecule perturbation associations by differential expression of gene following small molecule perturbation
Measurement: gene expression by L1000 assay

Increased expression (1000):
CCNA1 PPP1R13B FOS MAMLD1 LCN2 HSPA1A SYNE2 UBQLN2 EDN1 HMOX1 FUT1 HLA-DMA CEBPD SHB CHAC1 TERT IFNAR1 PPARG PTPRK RAB11FIP1 ITFG1 RPL39L HEBP1 PAF1 ANO1
CAPN1 SQOR CIAO3 H2BC21 SYNGAP1 NOTCH1 GHR IL1B PTGS2 MUC1 NFKBIE PRR15L TENT4A BTK AIPL1 CRELD2 EMC10 CLDN14 MYLK DENND2D FOXJ2 ZBTB3 SOCS2 GABRA4 RIPK4
CPSF4 COLEC10 HAT1 CAB39L STK10 AMELY SIX6 KIT DYRK3 PTK2B GHRH DFFA EPN3 TGFB3 MOCS1 SH3BP5 THSD4 TRAPPC6A CABP2 APOL5 LYN NXPH3 CHRM2 TRIM46 GNAT1
GPR132 SYP FRMPD4 SLC27A6 LOXL1 SLC9A2 PRSS16 INPP4B FAIM EML3 FZD1 NPDC1 KIF26B CBR1 SMIM40 TAF5L GFOD1 RTL8A KCNA1 ARHGAP8 ST8SIA3 TSC22D3 IFT54 TACR3 LDAF1
PEX11A APOBR OR3A3 PRR14L ADCYAP1R1 PRKX KITLG PRKAG2 CACNA1C RASAL1 KCNA10 NCK2 AANAT ARPIN-AP3S2 DRD1 METRN ETS1 C5AR2 BUB1B HRK SCN3B PLP2 JCAD SCN4A PRKCQ
RAI14 IL25 DRP2 GRIN2A RAC2 ZNF221 FEZF2 GRIK4 FSCN2 EPHA3 HERPUD1 PRDM9 TAS2R4 ENTREP2 H2BC6 CCL2 SNX7 OR10J1 GPATCH2L CBLIF CRYBB1 PIK3CA GJA5 GPR12 TIPARP
PRKCE PTPN1 TAS2R3 INSRR SLC9A3 BPHL CRX TRHDE NOL3 SOX2 LHX3 GPR63 CRYBA4 CD200R1 PRDM14 CHST4 TJP3 OR10H3 PCDHGA11 CRYBA2 MCOLN1 OCM2 NPY4R2 NEUROG1 LGALS13
DKK3 NIPSNAP3B RNF186 FGF23 MSI1 HROB OMP ZNF589 HTR3B CRYGA TEF CAPN9 NMBR SNPH IL36R TAS2R13 ARHGEF9 ABHD4 PNMA3 PRRG3 KCNB2 NHLH1 FN3K RFX3 MC5R
TBXA2R PLCB3 GPR37L1 HS3ST3A1 PRKG1 OPRD1 RPS6KA6 PDE5A CCNK DGKB MAGEC3 GJA3 STIMATE ZNF154 GHSR POM121L2 CDKL1 ONECUT1 KCNJ5 ZBTB7C AIFM2 LIN7B GABRR1 PTPN6 NYX
NFATC4 EPS8L1 PDE6A ANO2 EYA3 EGF KCNE2 PPIL6 KLF11 HCN4 PYHIN1 TBC1D17 FKBP6 SLC12A8 USP53 FSHR SEMA3E S1PR2 MOB3B VAV3 HSPB3 CEP41 GRIN2B OR1E1 AGPAT4
POU2F3 FGF5 HOXD12 SEMA6B ATP8B3 CACNG3 BARX1 SLC27A3 CARD14 NSDHL FGF18 CPLX3 RBPJL KRTAP2-3 EXD3 ZNF34 CYSLTR1 POU6F2 ARMCX5-GPRASP2 CRLF2 EMX1 CHRM5 GFM1 H1-5 SPIN2A
DLX5 SSTR4 MAPK11 LBX1 KRT12 WASHC5 GNL1 TNFRSF11A PDE6H ITGA1 TMEM158 EPHA7 CACNA1F PSRC1 GSDMB DPH2 AJAP1 TBX5 RFTN1 SLC28A1 DNASE1L2 SPAM1 DCAF13 NXF3 IL19
LINC02854 BEST2 HTRA1 BCL2L10 SRI PLA2G2F LOC128966586 A4GNT CNTNAP3B CRHR2 NPBWR2 SEMA7A GABRA5 GJA9 PCDHA6 ZNF235 GPRIN2 JHY PTPN21 NEUROG3 STYK1 IER5 LEFTY1 PGBD5 CA4
STC1 SCN8A NXPH4 IMPG1 WNT5B CRIPTO3 PTK2 LMAN1L CSNK1E IFT22 PCDHA2 B3GALT5 SLC2A4 GPR25 PRAMEF13 OR2J3 KCND1 GUCY2F ACVRL1 GNAT2 B3GALT1 H2BC17 HOXA2 KCNE1 ALX3
ETV6 MTFR1 CYCS SLC19A3 ADRA1A FOXH1 HCRTR1 GDAP2 AGAP2 FAM153A WRNIP1 GABRQ DNM1 FSHB PSG5 SIRT4 TEX13A FOXN1 NR1H2 VAMP1 TULP1 VGLL1 ZNF257 OPN1MW3 USP29
OR3A2 KIAA0513 KERA PTTG2 CNKSR2 PIK3R5 NR5A1 TRIM49B B3GALT4 COL8A2 ALAS1 MSR1 VENTX PCLO IFNW1 ROBO3 ZNF415 TRHR RRH SWAP70 OPN1SW IMPG2 CHRNB4 UCP1 ZBTB48
CKMT1A CIBAR1 ZNF407 ITGA8 OR5I1 GPR173 PDE12 DGKI ANGPTL2 OR2B2 LATS1 TTC21B ZNF74 CYB561 PNRC1 ARL4C P2RY4 TNFSF8 MYH15 UNC13A HOXB8 BRS3 PHF13 EXOC6B GRPR
NRDE2 DIPK2B CA3 GPR21 CAMK1G SLC24A4 EDEM1 ZNF225 SLC34A1 ZNF362 CA7 SPATA17 IL3 AKAP5 NEUROG2 KLK15 CAMKV BSN KIF24 IKBKB KRT32 ZNF157 MAGEB3 TRIM3 LTB
TDRKH POU4F3 SLC6A9 RGL4 FAABTP RTN2 CHD6 SSTR3 MYBPH KLF8 DDR1 HSPA1B MYCL ZG16 PDE6C YPEL5 RUBCNL RAMP2 SPON1 PAX4 ADTRP RFPL3 SYN2 OR2H1 IL22
PCDHB1 DTX3 RAD21L1 GPC1 TREM1 SRY TSHB GNGT1 PURG H4C7 RASL11B FOXG1 FBXW10B MTMR10 TCEA2 ALOXE3 CNTN5 SDK2 CALM3 PROP1 MMP2 GRK1 RASA3 CEMP1 GCNT4
TEX14 SEMA4A STX4 GPR176 MAGIX KRT83 PPARD ANXA1 AQP7 BRINP1 CALCR FGFR2 POU1F1 GPRASP1 ZNF132 SOX14 HSFX2 SLC22A13 ZKSCAN3 ADAM30 PLCH2 QPCTL TAS2R16 HOXD13 MMP24
OR7A10 RNF44 GLT8D2 ATP4B SCN2A HAO1 TAS2R9 NPHP1 ESRP1 SLCO3A1 DGKA NGRN MPP2 NTNG2 HOXA3 RIC3 GADD45A ARID5B RFPL1 KCNB1 CLEC5A ANKRD6 TDRD12 EYA2 LHFPL6
DUSP4 DOT1L RGS16 CLUL1 EMILIN2 ZXDA PKD2L2 ADH1A ATP1B4 PPEF1 DOC2B IFNA5 EML1 RAD51B CACNA1E GALR2 JPH3 IKZF1 GNG13 HHLA1 GAN OR2B6 CCDC121 DOP1B TNP2
TCF7L1 TREH TSPO2 ZNF141 PAX1 ABCA12 GRID2 CHRNA10 NR2E3 EFNA2 EPHA4 EPN2 SPATA31A3 GRIK3 GABRB3 ST3GAL5 HIC1 KCNAB1 SNAI2 NRXN3 DNAJB5 MYO3A VTCN1 GRB7 LSR
NCS1 PVRIG MUC3B HOXB1 KIAA0319 STARD8 CAMSAP2 TIMP2 CCRL2 ZFR2 KRT24 GRM7 ICAM5 SPRYD7 MFGE8 NALF1 GPR85 P2RX3 HCFC1R1 BLNK GABRG3 ASXL3 PITPNM3 CDH9 NTN1
LRFN3 GABRP GRIK1 LRCH1 ZNF549 SCRN3 SLC15A3 DNAI4 PCDHB8 FLT4 OTOR TMEM35A OR3A1 BTG1 STARD5 TNFAIP8L2-SCNM1 VPS35L UBE2L6 CAMK1D SORCS3 TACR2 ZNF749 ADRA1D DUSP21 GPR50
SEPTIN5 BLK REM1 STXBP5L GHRHR PRH1-TAS2R14 RAB11FIP2 ADCY2 SIGLEC6 MC3R WNT6 KIAA1614 NOVA2 SEMA3D BRME1 FETUB SLC4A3 RGL2 GTPBP10 H2BC15 ADRA2B CELSR1 LIN37 CETN1 HSF1
SLC17A4 BCO1 ZNF768 KRTAP9-9 ALX4 ADAM21 NPVF CBX7 SLC22A2 SST LOC124900193 FAM246A EXO5 GLRA1 DIAPH3 MROH9 NT5E AOC1 NENF OR2C1 PTPRN SBSPON OR12D3 TAS2R8 RASGRF1
SCRT1 ADAMTS12 DCSTAMP SLC30A4 LINC02210-CRHR1 KISS1 XIAP MEF2C NEU3 GSC2 ADAM2 PCDHA10 PPP4R4 PLEKHG5 SLC25A14 FOXD3 WNT3 GRM5 CACNG2 LMOD1 SIGLEC8 OCRL ZNG1A ARHGAP45 ACTL8
USH2A EFHD1 ZNF250 PPM1E TBX6 PDE6B OR11A1 PAPOLB PPP2R5E GTF2IRD2B CASP10 MLNR KCNJ9 WNT11 GNRHR TMEM143 PSME3IP1 GLRA3 LAMB4 TMEM40 SUPV3L1 KCNC4 TP53BP1 PPARA PTGDR
SPICE1 SYT5 OR2W1 IL37 SLC1A7 OR1D4 NR5A2 ITIH1 VWA5A ALG12 PACC1 HES2 ZDHHC13 GPR32 EPHB1 BTC S1PR5 MAPK9 DUSP11 MSX2 ANKRD55 LRRC17 RGCC GAS6 SOX3
CYP26A1 KIAA0408 GNRH1 NEUROD1 KCNH1 SYNDIG1 FCN2 MC4R AKT3 ASCL2 GNG11 NTRK1 GIPR PLAAT2 HTR1E TUBA8 ANKRD34C IFNA8 PRKCI LOC100652777 PRDM12 PREX2 LRRK1 RXFP3 ANKS1B
TCP10L ECM2 CFAP43 GRHL2 PARM1 AMOT IFT27 TCIRG1 AVPR2 ZNF613 CREB3L1 SLC35A1 PRRG2 COQ8B ST14 ATOH1 ZNF780B NDUFAF5 H2AB2 PLEKHF1 NPC1 TULP2 KCNIP2 TNFRSF11B PTGIR
DNAJC28 MASP1 GUCY1A2 CD52 LHX6 CELA2B RIMS3 PIGU TRPC5 OR1A2 GCM2 TBX4 HUNK CFAP46 IQSEC3 ANGPT1 DHRS12 GPR75 LDOC1 HS3ST3B1 ELF4 ARHGEF16 TYW2 PHAF1 KLK14
NLRP2 RAI2 KMT2D SLC16A2 DMTF1 OR2F2 NTN3 ZIC3 KRTAP1-3 CALY IL12B G0S2 PADI2 CDC42EP3 ADAM18 TGM5 CSF1 PRDM11 RNF17 SPOCK3 GPLD1 ANGPTL3 ZIM3 FMNL3 ACVR2A
THRB TPST2 SRD5A2 OR1G1 GALNT8 KCNH6 XCR1 POU3F3 OLFML2A ASIC3 CNGA1 LMX1B IPO8 RADX OTUD7B CDX4 ZNF81 KRT35 P2RX6 CNOT4 GPR68 TMEM254 KCNC1 MAPRE3 ETV3
PRDM13 MEAK7 KCNV1 LPXN NMUR1 MGAM2 IGFBP5 TRIM49D2 PLAAT1 ACR GPR87 RBBP9 PKDREJ PARD6B EMP2 AP4E1 OMD SOX1 ZNF234 NCR1 OR2J2 CIITA TIAM1 RNLS EDN2
KCNG2 NKX6-1 PAFAH2 GRK3 USP7 SCN3A IL20RA OR10H2 HEYL CYSLTR2 VSX1 MTMR7 UTS2 B4GALNT1 PCDHGA9 LCN1 CEACAM7 TOR1A PLD2 PID1 MMRN2 CAV1 HTR1B MAP4K2 HTR2A
AMELX INKA2 MYH14 ELMO3 GRM8 SLC6A3 CCDC33 ADGRE5 ADRA1B CDKL5 AMHR2 PGAP4 SPACA1 GRM2 KNL1 VRTN TSPAN2 KANK3 TIGD6 LGI2 NOTCH3 MCHR1 PLPP6 RFX1 BZW2
CYP2E1 UNC5C ASCL3 BCL11A TMEM8B OSBPL7 AP3B2 GATA6 TTC22 TRAPPC14 PRDM5 ZNF623 CACNA1S ANXA11 SYNPO2 PRELP S1PR1 IKZF2 SSTR2 KRTAP5-3 HMHB1 ADAMTS20 LY6G6C NDST3 PIK3IP1

Decreased expression (1000):
PLOD3, PSMG1, MRPL12, MRPS16, HSD17B11, B4GAT1, PIK3R4, PGM1, DHRS7, CNDP2, INTS3, TCFL5, PPP2R3C, ETFB, LBR, SNX6, ZDHHC6, ENOPH1, THAP11, SACM1L, CRYZ, CDK4, GDF15, C2CD5, C5,
CD320, PCCB, TSEN2, STUB1, ERO1A, SKIC2, AKR7A2, AKT1, PARP1, GALE, CDC20, ADI1, MYC, TARBP1, TCERG1, CASC3, LOC112694756, PUF60, ASCC3, PCBD1, RPP38, GLOD4, TIMM13, STK25, DCTD,
PPP1CA, ATP6V0B, PROS1, PSMD10, CCT7, ARFIP2, HDAC2, CIRBP, CLTC, CCP110, SCAND1, SNX17, STAMBP, RFNG, LYPLA1, FIS1, SDHB, CCNA2, ASPSCR1, GAA, ATMIN, BST2, ADO, ANXA7, WASF3,
MYDGF, COLGALT1, RPS26, ZNF274, STMN1, VAT1, ANKRD10, TRAPPC3, HSD17B10, TXLNA, TCEAL4, PXMP2, MLEC, RNASE7, POLR3D, PSME1, NFKBIA, TGFBR2, SLC5A6, TOP2A, DCK, IARS2, XPNPEP1, FBXO7, GPS1,
TMX1, DUS1L, PRCP, MRPS7, ENTPD6, DDB2, EAPP, NIP7, ICAM3, SELENOF, SLC35B1, BZW1, ANO10, DCXR, BCL7B, RPIA, ASF1B, GTF2A2, PLK1, CAPN7, GTPBP8, CD58, ACOT9, TLCD3A, NNT,
ABCB6, TWF2, POLR2I, EIF4EBP1, UBE2C, IBTK, NIPSNAP1, MTG1, MEMO1, TMCO1, TBC1D3G, SSR1, CSTF3, CEBPA, ODAM, SMYD5, RRAGA, POMGNT1, PGAM4, NRIP1, ELAVL1, UROS, PNKP, CARMIL1, MAP3K4,
HNRNPH2, STXBP2, COASY, PMM2, PSMB10, NAE1, AKAP8, LDHD, SEC23A, IGFBP1, NAP1L4, BLVRA, UQCR10, MEAF6, TMEM135, NEDD8, AFG3L2, HMGA2, P4HB, COPB1, WDR18, SEC61A1, PRPF39, RNF220, EIPR1,
KIF2C, KRT10, TRPC4AP, ACY1, ARL6IP4, ETV4, UBA6, DDX5, MZT2B, TUFM, CDC123, EMC6, EDF1, GNAI2, CHMP4B, AGMAT, MNAT1, TUBG1, ABCE1, UBE3C, TFB1M, POLR1A, JPT1, VGLL4, CTTN,
SRP54, SREK1, ALDH18A1, MTA1, PPM1G, PLOD1, TXNL4B, DAZAP1, ADAM10, CRTAP, RNPEP, XPO6, PTPN12, RHOB, BDH1, PRMT3, TSPAN4, RPL36, NR2F6, NME1, JADE1, CHUK, MZT2A, CST3, PRKCZ,
FIBP, SEC24C, RPS6, ERP29, RNPS1, USP33, WDR43, EML4, HMGN1, LSM7, XPO1, PMPCA, PPM1H, ZBTB11, TMEM208, LYRM1, SUPT16H, CHPT1, PLIN3, PEBP1, GRWD1, RETREG3, REV3L, APOH, RFWD3,
NFATC3, G6PC3, TTC38, OXLD1, INTS13, TIMM9, VKORC1, SNAPC1, ZNF443, MRPL23, URM1, IQGAP2, GMCL1, GGNBP2, FAAP100, VPS4A, FPGS, PAICS, GCFC2, PEF1, PSMB3, TMED1, CTSC, MRPS2, AATF,
YRDC, FKBP3, SMARCA4, TIMM23, POP5, TESC, PIP4K2B, HACD2, MPZL1, SOAT1, IGF2BP2, SACS, ZCCHC24, CLPX, COPS7A, KIF14, CCT4, IST1, GALNT1, KDM1A, ECHS1, GTF2E2, TSPAN14, CD151, TMED10,
EBNA1BP2, KANSL1, LRRC40, BECN1, MID1IP1, TOMM70, CAPRIN1, CRYL1, PMF1-BGLAP, KDELR2, PCM1, RXYLT1, MBIP, PUM2, TSPAN6, GNPDA1, LSM4, SLIRP, APOBEC3C, QDPR, NAT10, SLC2A6, TBCB, ZDHHC24, SATB1,
APRT, MTPAP, DHRS11, TXNDC9, ATP5F1D, CASP7, HACD3, MYG1, LRRC20, PAXIP1, FTL, RMDN1, DDX1, P3H1, MELK, CBFB, USP1, BABAM1, TOMM34, DZIP1, AP2M1, TRAPPC12, GET1, P3H4, GOLPH3,
GCSH, TSPAN3, MRPL34, WDR83OS, SLC25A10, COA3, LGALS3BP, OAZ1, APOE, TRAPPC4, S100A9, ACP6, POLDIP2, HNRNPR, ARPP19, CMC2, HNRNPF, NME3, IPO5, GTPBP6, METTL9, HPD, UBP1, UBXN6, AMDHD2,
IFI35, PCK2, ABCF3, AGAP4, TBC1D16, RPL6, PGLS, UTP20, PCYT2, SLC35H1, DDX19A, ORMDL2, SRPRB, ALG6, COL9A3, STXBP3, NDUFAF3, NCLN, TRIM9, TRMT112, UBL5, ATF6, DNAJC10, MKRN2, ZFYVE16,
SLC2A8, AGA, GMDS, HEATR3, DHPS, SIRAL2, GPX4, POLR2G, ATP5IF1, GADD45GIP1, SNF8, TMEM147, SLC37A4, TMEM134, MRPL17, MGST2, FABP5, BIRC5, CD164, SERBP1, YIF1A, CHST11, PPP1R14B, SRMS, ACOD1,
COX8A, UBB, KYAT1, BRIX1, ATP6V0C, RNF187, PPP2R2A, WDR1, MTX1, AAR2, GLT8D1, CALR, ERH, WDR12, LRIG1, RAB4A, SHOC2, SSR2, TIA1, CCDC90B, DAG1, EIF3B, PEPD, ARFGAP2, ANAPC15,
OLA1, PRDX4, ARPC1A, CENPX, KAT2A, SULT1A2, POLA1, IFRD2, EIF4B, AZIN2, SLC39A6, CCT3, SF3B5, TMEM258, RRP12, MAP4K4, DDX54, MCUR1, SRSF9, DNAJC13, NIT2, U2SURP, KARS1, PIH1D1, AEN,
TSNAX, RPS6KC1, CDKN1B, MRPL19, PDF, MYCBP, USP24, ARFGAP3, ZNF593, PRP4K, COPZ1, AP1AR, GPBP1L1, EIF6, RPN1, APOM, FADD, RUVBL1, CHSY1, GTPBP4, ITIH2, MRPL3, SERPINH1, SLC17A9, TARBP2,
MARCKSL1, MRFAP1L1, FAM216A, GATB, RHOT1, RBBP4, R3HCC1, PUS1, DHX29, RBM14-RBM4, USP22, DYNLRB1, NUDC, PRPS2, BNIP3, SLC25A6, AASDHPPT, GRSF1, NDUFA3, ANAPC5, TCTN1, ENTREP3, FRG1, EIF5, SYPL1,
PCNA, STOML2, ATRAID, SIGMAR1, PYGL, PSMB4, CTDSP1, ENDOG, MUL1, TM9SF2, ATP6V0E2, KDSR, ANKRD17, RSAD1, HP1BP3, EMID1, IGFBP4, COG7, TMEM106C, CETN3, SNRPF, SEC13, NUP54, MCTS1, CBX3,
FXN, ERBB3, CNOT9, RPL23A, SNX24, STX1A, ATP5MF, SNRPE, DECR1, NPR2, PDIA5, GCDH, EXOSC9, PAQR3, MACROD1, LASP1, BLOC1S1, PAAF1, UBE2NL, ALG8, CKAP5, CNPY2, CLPB, NME2, RPS29,
DIABLO, CLCN3, IPO4, MAP2K2, PSME2, RPL41, PYCR1, ABHD17B, ARCN1, CCNL2, POLR3K, RPLP1, CNNM3, ZMPSTE24, POLR2F, NPEPPS, TTC28, SERPINA3, POLE2, B3GAT3, DDX52, EDC4, MGA, UGDH, ASAH1,
ATP13A1, ATP13A2, DYNC1H1, EHBP1, THRAP3, CAPNS1, APOA1, SFPQ, RPS18, SRSF3, NDUFS5, RPS23, MCRS1, SPTLC1, ANXA5, GATD3, LRPAP1, CAAP1, RPL32, HADHA, IFITM2, SPTBN1, GALK1, IDE, TKFC,
CDH2, DHCR24, RFX7, SERPINB1, ENTR1, DRAP1, COMMD3-BMI1, MXRA7, FSTL3, NISCH, LAGE3, TMED7, UFM1, ATP6AP1, KRT8, RPL39, MORF4L2, APPL1, MARCHF7, SLC19A2, PLP1, ITGB3BP, PSME3, TOR1AIP1, RPS4Y1,
MSL2, RPS2, TOMM22, PDCD11, IGFLR1, RCOR1, ALDH9A1, NDUFA1, TMEM33, SLC35F2, BOLA2B, OTUD3, KHK, BNIP3L, ATP5MJ, HDAC4, USP8, GOLGA3, STX10, SPG21, SUV39H1, RPL36AL, GMPPA, PCTP, KLC1,
ABCC2, DHX38, SIX1, TACC3, CNIH1, TP53, DDB1, EIF3I, TSG101, SAA4, UNC119B, TRAM1, PCGF2, ZNF556, RPLP0, TASOR2, PPIA, SMG5, MICU2, PTP4A2, RFK, PRNP, HARS1, NELFB, CIAO2B,
RELN, RPL7, CMPK1, PTCD3, CHD9, SOBP, SEPHS1, RAB7A, CNTNAP1, KRR1, RPN2, RPS15, ZEB2, LRBA, BCAS3, TTC31, RPL37, NDUFS8, RPS8, NPLOC4, RPS27L, ILF3, UQCR11, RSU1, ATP5F1A,
CLPP, EEF1A1, RTCB, NSD2, DCPS, LARP4, APOB, C1GALT1, IER2, CAB39, SPHK1, PA2G4, CCL13, FAM114A2, TRAK1, SLC75A1, NFS1, MRPL30, HSD17B12, FDXR, FNDC4, FGL1, GET3, BLM, TNFRSF10B,
IFT81, THAP12, MTMR2, CLUH, PTBP1, P4HA2, C1QA, CDK2AP2, EIF4G3, BLCAP, COPS4, TEX264, HSF2, RNASEH2A, STX18, SRP72, POGLUT1, ECSIT, VAMP8, LGR5, NME4, DBR1, CSAD, NOC2L, ANAPC10,
INTS11, LAMC1, SNX10, TTC1, SLC25A36, RPS6KA3, ANXA3, MPHOSPH9, PEX12, TGFBR3, FARSA, GDI2, CSE1L, IL32, COG4, RWDD3, SPTAN1, LSM6, NSF, TRAPPC2L, RPS12, CERS2, TMEM267, P4HA1, RPS19,
PRPSAP1, AHSG, MICALL1, NADK, TPX2, CIAO1, PLEKHJ1, CIB1, LANCL2, GRAMD1B, SEPTIN6, ACTR10, RPP40, LPGAT1, AKIRIN1, CDA, PSMD8, HNRNPM, HHEX, LRRC59, ATIC, SLC30A9, PFAS, SCAF8, ARPC1B,
PTPRM, GCN1, PRKAG1, NT5C, S100B, PTS, LMNB2, ECI2, CH25H, GOLGA6L9, ITGAV, TCTA, PPIP5K2, AKR1A1, MFSD1, MTR, PTGES3, NECAB3, TPCN1, YTHDC2, NKAPD1, ZBTB20, MTF2, OXSM, NT5DC2,
TRAPPC11, KDM3A, PGAP6, DARS1, HYAL2, ALG9, NDUFA7, TMED3, PRDX1, C1S, RPAP3, NOLC1, ABT1, WDR13, MRPS22, CENPN, NLE1, ANP32E, MAGED2, SBNO1, GNG10, PHOSPHO2-KLHL23, RRN3, NDUFS7, UQCRC1,
PM20D1, FKBP11, PRSS2, HSPBP1, NPAS2, MPST, UPF2, MSX1, CLOCK, AIMP1, CORO1C, MAPKAPK2, NDUFS6, TM2D1, RABGGTB, AASS, LHPP, ZBED1, BAZ1A, HKDC1, SYNGR3, CARM1, ARMC6, ATAD3A, RPS17,
RUVBL2, CHEK2, TDG, SNRNP25, SEMA3B, CTR9, SSUH2, GIPC1, IGLL1, ABCB1, SPCS1, CTSL, CPVL, AREL1, CTSA, TASP1, PHC2, SDAD1, PPP1CB, COMMD1, PPP4R1, SEC23IP, TMEM59, HCFC2, PLEKHB1,
SF3A1, NDC1, RPS3A, TMED2, ABRAXAS2, STT3A, MAGED1, ZNHIT3, FAM174C, SKP1, SLC35D2, GTF2E1, TMEM11, SNRPG, ABHD10, NACC2, LOC128125822, SUZ12, ARPC4-TTLL3, SLC35A5, HSBP1, CTPS1, ARMCX6, RPS13, IFT25,
HERC5, LGALS7B, EIF2B3, PPA2, DUSP6, EIF4E, CNOT7, CENPA, RHOF, NPY, PFKP, ORM2, NBAS, CYTH1, APEH, PRKDC, CSNK1G2, LAMP2, ATOX1, MED28, NEMF, HMGCL, ASDURF, LARS2, HYOU1,
PSMB1, TYK2, DEK, NAGPA, SKIC8, PMP2, BUD23, NOAZFP, RETSAT, RDH11, NDUFA13, DNAAF2, NEK4, GLRX, APOA2, SEC31A, ITPRID2, SSNA1, NOL11, TMOD3, TCIM, COX15, TXNDC5, RCN1, BAHCC1

Set: CRCGN013_HEPG2_24H:G14
withaferin-a 10.0 um perturbation at 24 h in HEPG2 (Carcinogenome)
